Organism: Homo sapiens
Source: Enrichr library LINCS L1000 Chem Pert
Set type: genes differentially expressed after treatment with a drug or compound
Resource: https://clue.io/

Up-regulated or higher (72):
- ADCK2 (aarF domain containing kinase 2)
- AHNAK (AHNAK nucleoprotein)
- AIRIM (AFG2 interacting ribosome maturation factor)
- ALDH1L1 (aldehyde dehydrogenase 1 family member L1)
- ANKRA2 (ankyrin repeat family A member 2)
- APEH (acylaminoacyl-peptide hydrolase)
- APOBEC3G (apolipoprotein B mRNA editing enzyme catalytic subunit 3G)
- APOE (apolipoprotein E)
- ARHGAP28 (Rho GTPase activating protein 28)
- ARHGEF3 (Rho guanine nucleotide exchange factor 3)
- ASB6 (ankyrin repeat and SOCS box containing 6)
- ASF1B (anti-silencing function 1B histone chaperone)
- ATP5MJ (ATP synthase membrane subunit j)
- ATXN2L (ataxin 2 like)
- BMP3 (bone morphogenetic protein 3)
- C6orf62 (chromosome 6 open reading frame 62)
- CA14 (carbonic anhydrase 14)
- CACNA1I (calcium voltage-gated channel subunit alpha1 I)
- CCDC93 (CCC complex scaffolding subunit CCDC93)
- CD40 (CD40 molecule)
- CD8B (CD8 subunit beta)
- CD93 (CD93 molecule)
- CDC14A (cell division cycle 14A)
- CMAS (cytidine monophosphate N-acetylneuraminic acid synthetase)
- CORO1A (coronin 1A)
- CREB1 (cAMP responsive element binding protein 1)
- DCTN5 (dynactin subunit 5)
- DLEC1 (DLEC1 cilia and flagella associated protein)
- DPT (dermatopontin)
- DSG2 (desmoglein 2)
- DYNC1LI2 (dynein cytoplasmic 1 light intermediate chain 2)
- EPS8 (EGFR pathway substrate 8, signaling adaptor)
- ERG (ETS transcription factor ERG)
- FN1 (fibronectin 1)
- FOXM1 (forkhead box M1)
- GAPDH (glyceraldehyde-3-phosphate dehydrogenase)
- GRM4 (glutamate metabotropic receptor 4)
- GYS1 (glycogen synthase 1)
- HBB (hemoglobin subunit beta)
- HLF (HLF transcription factor, PAR bZIP family member)
- HLTF (helicase like transcription factor)
- HOXA11 (homeobox A11)
- HYOU1 (hypoxia up-regulated 1)
- ITGB3 (integrin subunit beta 3)
- NFATC3 (nuclear factor of activated T cells 3)
- NPBWR2 (neuropeptides B and W receptor 2)
- NR2F6 (nuclear receptor subfamily 2 group F member 6)
- NR3C1 (nuclear receptor subfamily 3 group C member 1)
- NRF1 (nuclear respiratory factor 1)
- NUP85 (nucleoporin 85)
- PCLAF (PCNA clamp associated factor)
- PLEKHH3 (pleckstrin homology, MyTH4 and FERM domain containing H3)
- PMP22 (peripheral myelin protein 22)
- PMPCA (peptidase, mitochondrial processing subunit alpha)
- PNLIPRP2 (pancreatic lipase related protein 2 (gene/pseudogene))
- RARB (retinoic acid receptor beta)
- SERPINA6 (serpin family A member 6)
- SLC14A2 (solute carrier family 14 member 2)
- SOX11 (SRY-box transcription factor 11)
- ST3GAL6 (ST3 beta-galactoside alpha-2,3-sialyltransferase 6)
- TAF1D (TATA-box binding protein associated factor, RNA polymerase I subunit D)
- TANC2 (tetratricopeptide repeat, ankyrin repeat and coiled-coil containing 2)
- TM9SF1 (transmembrane 9 superfamily member 1)
- TNK2 (tyrosine kinase non receptor 2)
- TRAPPC3 (trafficking protein particle complex subunit 3)
- ULK2 (unc-51 like autophagy activating kinase 2)
- VAV3 (vav guanine nucleotide exchange factor 3)
- XK (X-linked Kx blood group antigen, Kell and VPS13A binding protein)
- ZSCAN5A (zinc finger and SCAN domain containing 5A)
- ZSWIM1 (zinc finger SWIM-type containing 1)
- ZWILCH (zwilch kinetochore protein)
- ZWINT (ZW10 interacting kinetochore protein)

Down-regulated or lower (44):
- ALDH18A1 (aldehyde dehydrogenase 18 family member A1)
- ANAPC13 (anaphase promoting complex subunit 13)
- ANK1 (ankyrin 1)
- ARHGAP25 (Rho GTPase activating protein 25)
- BBLN (bublin coiled coil protein)
- CCNH (cyclin H)
- CD69 (CD69 molecule)
- CEND1 (cell cycle exit and neuronal differentiation 1)
- COPZ1 (coat protein complex I subunit zeta 1)
- DNASE2 (deoxyribonuclease 2, lysosomal)
- DOCK6 (dedicator of cytokinesis 6)
- DPY19L2P2 (DPY19L2 pseudogene 2)
- FTSJ1 (FtsJ RNA 2'-O-methyltransferase 1)
- GNA11 (G protein subunit alpha 11)
- GPER1 (G protein-coupled estrogen receptor 1)
- HUWE1 (HECT, UBA and WWE domain containing E3 ubiquitin protein ligase 1)
- IKBKB (inhibitor of nuclear factor kappa B kinase subunit beta)
- ITCH (itchy E3 ubiquitin protein ligase)
- KCNK15 (potassium two pore domain channel subfamily K member 15)
- KYAT3 (kynurenine aminotransferase 3)
- MAP2K2 (mitogen-activated protein kinase kinase 2)
- MBNL1 (muscleblind like splicing regulator 1)
- MEIS3P1 (Meis homeobox 3 pseudogene 1)
- MT1G (metallothionein 1G)
- MTMR7 (myotubularin related protein 7)
- NBR1 (NBR1 autophagy cargo receptor)
- NCR3 (natural cytotoxicity triggering receptor 3)
- NPEPL1 (aminopeptidase like 1)
- P4HA2 (prolyl 4-hydroxylase subunit alpha 2)
- PHGDH (phosphoglycerate dehydrogenase)
- PHKA1 (phosphorylase kinase regulatory subunit alpha 1)
- PLPP1 (phospholipid phosphatase 1)
- PSMB1 (proteasome 20S subunit beta 1)
- RRN3 (RNA polymerase I transcription factor RRN3)
- SKP1 (S-phase kinase associated protein 1)
- STAT5B (signal transducer and activator of transcription 5B)
- TFDP1 (transcription factor Dp-1)
- TIMM17B (translocase of inner mitochondrial membrane 17B)
- TRIM2 (tripartite motif containing 2)
- VIPAS39 (VPS33B interacting protein, apical-basolateral polarity regulator, spe-39 homolog)
- WDR83OS (WD repeat domain 83 opposite strand)
- ZNF839 (zinc finger protein 839)
- ZNF93 (zinc finger protein 93)
- ZRSR2 (zinc finger CCCH-type, RNA binding motif and serine/arginine rich 2)

Gene set: CPC008 PC3 24H-ncgc00166395-02-10.0
